# Talc_NCI-H1573

Organism: Homo sapiens
Source: Harmonizome dataset Tahoe Therapeutics Tahoe 100M Perturbation Atlas
Set type: drug perturbation
Association: gene-drug perturbation associations by differential expression of gene following drug perturbation
Measurement: gene expression by RNA-seq

Talc perturbation in NCI-H1573 cell line (Tahoe Therapeutics)

Increased expression (100):
- RPS3 (ribosomal protein S3)
- H1-0 (H1.0 linker histone)
- EGFR (epidermal growth factor receptor)
- MT2A (metallothionein 2A)
- PTMA (prothymosin alpha)
- RPL4 (ribosomal protein L4)
- ANXA2 (annexin A2)
- RPL37A (ribosomal protein L37a)
- ATP1B1 (ATPase Na+/K+ transporting subunit beta 1)
- ARL6IP1 (ARL6 interacting reticulophagy regulator 1)
- RPS8 (ribosomal protein S8)
- EIF1 (eukaryotic translation initiation factor 1)
- FTL (ferritin light chain)
- NDE1 (nudE neurodevelopment protein 1)
- HSP90AA1 (heat shock protein 90 alpha family class A member 1)
- MKI67 (marker of proliferation Ki-67)
- RPS12 (ribosomal protein S12)
- RPS6 (ribosomal protein S6)
- RPL7 (ribosomal protein L7)
- CAV1 (caveolin 1)
- RPS2 (ribosomal protein S2)
- DSPP (dentin sialophosphoprotein)
- TKT (transketolase)
- RPS25 (ribosomal protein S25)
- MCTP1 (multiple C2 and transmembrane domain containing 1)
- STAT1 (signal transducer and activator of transcription 1)
- GRAMD1B (GRAM domain containing 1B)
- NPM1 (nucleophosmin 1)
- FAM13A (family with sequence similarity 13 member A)
- LAMB3 (laminin subunit beta 3)
- TPT1 (tumor protein, translationally-controlled 1)
- RPL6 (ribosomal protein L6)
- RPL19 (ribosomal protein L19)
- RACK1 (receptor for activated C kinase 1)
- ERRFI1 (ERBB receptor feedback inhibitor 1)
- ANKRD10 (ankyrin repeat domain 10)
- ATF4 (activating transcription factor 4)
- RPS17 (ribosomal protein S17)
- KCNMA1 (potassium calcium-activated channel subfamily M alpha 1)
- RPS29 (ribosomal protein S29)
- RPS27A (ribosomal protein S27a)
- AHNAK (AHNAK nucleoprotein)
- BNIP3L (BCL2 interacting protein 3 like)
- RPL31 (ribosomal protein L31)
- SPTSSA (serine palmitoyltransferase small subunit A)
- CSDE1 (cold shock domain containing E1)
- PGK1 (phosphoglycerate kinase 1)
- HSP90AB1 (heat shock protein 90 alpha family class B member 1)
- RPL11 (ribosomal protein L11)
- B2M (beta-2-microglobulin)
- HDLBP (high density lipoprotein binding protein)
- GCLC (glutamate-cysteine ligase catalytic subunit)
- PUM2 (pumilio RNA binding family member 2)
- RSL1D1 (ribosomal L1 domain containing 1)
- MXI1 (MAX interactor 1, dimerization protein)
- SPIRE1 (spire type actin nucleation factor 1)
- CTTN (cortactin)
- RPS27 (ribosomal protein S27)
- BACE2 (beta-secretase 2)
- TAF1D (TATA-box binding protein associated factor, RNA polymerase I subunit D)
- RPL3 (ribosomal protein L3)
- RPL32 (ribosomal protein L32)
- ENO1 (enolase 1)
- SLC38A1 (solute carrier family 38 member 1)
- NCKAP1 (NCK associated protein 1)
- CREBRF (CREB3 regulatory factor)
- RPL26 (ribosomal protein L26)
- NIPBL (NIPBL cohesin loading factor)
- RPS14 (ribosomal protein S14)
- HERC4 (HECT and RLD domain containing E3 ubiquitin protein ligase 4)
- PTPRM (protein tyrosine phosphatase receptor type M)
- RPL12 (ribosomal protein L12)
- RPL34 (ribosomal protein L34)
- EIF3A (eukaryotic translation initiation factor 3 subunit A)
- SQSTM1 (sequestosome 1)
- BZW1 (basic leucine zipper and W2 domains 1)
- S100P (S100 calcium binding protein P)
- DENND4A (DENN domain containing 4A)
- RPL18 (ribosomal protein L18)
- CPE (carboxypeptidase E)
- SLC25A5 (solute carrier family 25 member 5)
- TBC1D22A (TBC1 domain family member 22A)
- GOLGB1 (golgin B1)
- ADAR (adenosine deaminase RNA specific)
- HNRNPH1 (heterogeneous nuclear ribonucleoprotein H1)
- RPL5 (ribosomal protein L5)
- HSPA8 (heat shock protein family A (Hsp70) member 8)
- RPL17-C18orf32 (RPL17-C18orf32 readthrough)
- TPM3 (tropomyosin 3)
- ANKLE2 (ankyrin repeat and LEM domain containing 2)
- PMM2 (phosphomannomutase 2)
- RPL27 (ribosomal protein L27)
- ACTG1 (actin gamma 1)
- RPL9 (ribosomal protein L9)
- PPP2R2A (protein phosphatase 2 regulatory subunit Balpha)
- AP1S3 (adaptor related protein complex 1 subunit sigma 3)
- RPS7 (ribosomal protein S7)
- FNIP1 (folliculin interacting protein 1)
- TTC17 (tetratricopeptide repeat domain 17)
- RPL13A (ribosomal protein L13a)

Decreased expression (100):
ERO1A, GAPDH, TXNRD1, NDRG1, PHLDA1, LOC112694756, EGR1, OSMR, RBPJ, HSP90B1, LMO7, ITGB1, SEMA3C, SPAG9, PKM, GPRC5A, TSC22D2, VOPP1, PTPN12, NFKBIA, ASPH, DOCK5, KCMF1, SEC61G, CES1,
CYP24A1, PHLDB2, CD55, NABP1, LAMA4, PDIA3, ADAM9, TJP1, ARIH1, CSNK1E, KMT2E, P4HB, SPCS2, WDR45B, PDE8A, PABPC1, LAMC2, IGFBP3, TMEM165, GNPDA1, RAP1B, ZNF638, KDM2A, JMJD1C, GSK3B,
RAB10, YWHAZ, INSIG2, ANKRD37, TOP1, HYOU1, BTG1, OFD1, MON2, AP1G1, CEACAM5, HNRNPD, NDUFV2, POTEF, ATP2B1, CDCP1, NFKB1, RAB6A, PHF21A, SLC7A11, AFF4, BRD2, UBC, FHIP1A, OGA,
HILPDA, GPC6, ARID2, BLZF1, FNDC3B, SRGAP1, MARK3, ZNF207, PRRC2C, ASH1L, KRT8, MRPS6, NR4A2, LDHA, SEMA4B, BPTF, STRN3, AGO2, MGAT4C, ABL2, ARF4, MCL1, BMAL2, AREG, MED13L
